# MGS1189 Murine age11to12mo soleus calpain3 KO C3KO v WT GSE33931

Organism: Mus musculus
Source: Enrichr library SysMyo Muscle Gene Sets
Set type: genes differentially expressed in disease samples or models against controls
Resource: http://sys-myo.rhcloud.com/

Up-regulated or higher (8):
- Acer2 (alkaline ceramidase 2)
- Alpk3 (alpha-kinase 3)
- Fibin (fin bud initiation factor homolog (zebrafish))
- Hdhd3 (haloacid dehalogenase-like hydrolase domain containing 3)
- Pkp4 (plakophilin 4)
- Pla2g4e (phospholipase A2, group IVE)
- Cap1 (cyclase associated actin cytoskeleton regulatory protein 1)
- Tmem87a (transmembrane protein 87A)

Study: GSE33931
